Organism: Homo sapiens
Source: BioGRID ORCS
Library: Surfaceome CRISPRa library (Song, 2022) (CRISPRa, activation, dCas9)
Format: Pool, positive selection
Genes scored: 6891
Analysis: Log2 Fold Change (L2FC)
Hit criterion: Score.1 (Log2FC) > 1.0 AND Score.2 (Log10 (p-value)) > 4.5
Study: Song J (2022), PMID 36228039

Hits (2):
- ACE2 (angiotensin converting enzyme 2): Log2FC 1.74
- LRRC15 (leucine rich repeat containing 15): Log2FC 1.04

Screen: Identifying cell surface proteins binding the SARS-CoV-2 spike protein in A-375, SARS-CoV-2 Spike-RBD 50.0 µg/mL
A focused Surfaceome CRISPRa activation screen was carried out to identify cell surface proteins binding the receptor-binding domain (RBD) of the SARS-CoV-2 spike protein. The CRISPRa screen identified human LRRC15 as a novel inhibitory attachment factor for SARS-CoV-2 entry. (Replicate 2  screen)
Cells: A-375 (Melanoma Cell Line)
Setup: SARS-CoV-2 Spike-RBD exposure, 30 Minutes, SARS-CoV-2 Spike-RBD 50.0 µg/mL
Phenotype: protein binding
